Atorvastatin-250 uM in DMSO-Rat-Primary rat hepatocytes-1d
Rattus norvegicus, Enrichr library DrugMatrix

Set type: genes differentially expressed in rat or human cells and tissues after a compound
Resource: https://ntp.niehs.nih.gov/drugmatrix/

Up-regulated or higher (255):
Tmem150a, Rpl23, Maml3, P4hb, Ssna1, Tmed10, Rnf10, Mtor, Baat, Akr7a3, Olig1, Ngdn, Ntmt1, C9, C10h17orf58, Pnpla2, HSD3B, Cops4, Psmd5, Lcn2, Lgals3, Pmvk, Eif2s2, Ethe1, Herpud1,
Pgls, Pck2, Smim14, Bloc1s2, Creld2, Sec22b, Kdelr2, Srxn1, Coa5, Hbs1l, Ssr3, Nsun2, Eif2s1, Taldo1, Mrpl30, Rnf5, Rpl10, Mknk1, Cyb5a, Srm, Hspa5, RGD1564906, Ccdc47, Casp4, Btg2,
Cfi, Dnajb9, Gmppa, Bnip3l, Ppp2cb, Banf1, Chac1, Adh1c, Rsad2, Tfg, Trnt1, Fmo5, Ube2f, Mecp2, Canx, Fbxo6, Gars1, RGD1565157, Pdia4, Zfp260, Sdhb, Cavin3, Ssr2, Shfl, Yars1,
Rab6a, Gar1, Gnb1, Eif4ebp1, Hsd3b7, Rps11, Tmem134, Ppp1r3c, Hmgcr, Srsf5, Ugdh, Vdac2, Ctsd, Hspa8, G0s2, Cisd3, C4bpa, Eif5, Polr2i, Erlin1, Rpl6, Wbp2, Gnpnat1, Ppa1, Cebpd,
Rbis, Cmbl, Akr1b15, Cyp3a23-3a1, Abcf1, Abcc2, Sar1b, Reep6, Sec11a, Wdr45, Arf4, Anapc2, Hadhb, Ahcy, Uso1, Abcc3, Eif3g, Tmbim6, Mrfap1, Grpel1, Stbd1, Tprg1l, Rcl1, Pmp22, Iars1,
Mrps18b, Nap1l1, Dnajc3, Acsl4, Asns, Gsta2, Syvn1, Copg1, Akr1d1, Zfp598, Ubl3, Echs1, Oser1, Map2k1, Cth, Cope, Tmem39a, Ndufb11, Rab29, C3, Pdcd2, Copz2, Secisbp2l, Tram1, Hp,
Tat, Slc7a1, Atp5mc1, Atf3, Hmox1, Glod5, Parl, Manf, Marchf6, Mrps23, Gsta3, Isyna1, Tst, Clu, Cisd1, Rps15, Nlgn2, Ptprj, Mgst1, Cyp2c22, Samm50, Use1, Psmb3, Ppm1a, Gsr,
Slc22a18, Pelo, Sdf2l1, Epcam, Adprs, Slc38a2, Serp1, Sec23b, Lars1, Ap1ar, Emc3, Klf15, Tmem214, Azgp1, Copa, Chmp5, Hmgn1, Cnn3, Sars1, Atg101, Cp, Cd14, Shmt2, Amigo3, Ube2b,
Mthfd2, Serf2, Psph, Nupr1, Rps20, Exosc5, Abcb11, Ifrd1, Pold4, Acox1, Mgmt, Glyatl2, Ephx1, Acaa2, Pdia5, Acly, Fkbp11, Tmem248, Pecr, Plpp5, Dgat2, Kcna2, Sod2, Fdft1, Comtd1,
Mrpl28, Tmed2, Ppp2ca, Mvk, Gadd45a, Slc3a2, Acaa1b, Ugt2b15, Aox1, Ypel3, Ccdc28a, Tmem147, Pmm2, Ttc1, Nedd4l, Gtpbp2, Tars1, Rexo2, Psat1, Rbpms2, Spcs3, Pdia3, Selenbp1, Slc17a5, Mpp1,
Hspb8, Ddx50, Popdc2, Copb2, Decr1

Down-regulated or lower (345):
Usp18, Ppfibp1, Tagln2, Npc2, Pdcd6ip, Esam, Acta2, Tuba1b, Enpp3, Ddx6, Rhoc, Tgm2, Ndufb5, Btf3, Atp6v1f, Tpt1, Lsr, Stap2, Sub1, Irf1, Cnp, Uqcrc2, Fabp1, Rbbp7, Swi5,
Oas1k, Polr2g, Rps17, Ola1, Zfp36l1, Gc, Psmb10, Gypc, Gclc, Stat3, Apcs, Cacul1, Ebpl, Pcbp1, Il1rap, Vtn, Egln1, Pnrc1, Rpl39, Srrm2, Cstb, Atp5mf, Dsp, Hprt1, Sfpq,
Eif3h, Cdc42, F10, Mdh2, Anpep, Cdh17, Ube2r2, Ca3, Itgb1, Rps8, Apoa2, Sc5d, Timm13, Anp32a, Myh9, Rpsa, Ninj1, Dusp3, Memo1, Mrpl18, Enpp1, Rarres2, Slc25a3, LOC685548, Dynll1,
Arl6ip5, Sae1, Ppp2r1b, Resf1, Glmp, Kpna3, Tent2, Tnfrsf12a, Hspe1, Gstp1, Sh3bgr, Lamp2, Diaph1, Pawr, Cnn2, Tspan31, Itpa, Atp5mc3, Map3k12, Id2, Txn1, Ilk, Slc2a1, Papolb, Tubb4b,
Cnih4, Mfge8, Ldha, Bmp1, Ddx24, F5, Gbe1, Paics, Atp6ap2, Marcksl1, Atp1b1, Cops6, Sertad2, Stk38, Pitpnb, Hsd17b6, Hrg, Nedd8, Irf7, Pdlim1, Rras, Pfdn5, Itm2c, Myadm, Irf2bpl,
Pgam1, Klf6, Abi1, Plcg1, Slc12a7, Prdx4, Gtf2b, Pmpca, Cdv3l1, Abhd2, Ndufb8, Lgals3bp, Comt, Bzw1, Top1, Frk, Clns1a, Id3, Cpb2, Guk1, Cul3, Pgap6, Gusb, Ergic1, Rnaset2,
Pttg1ip, Mpc1, Mrpl45, Eef1b2, Xpo7, Psma5, Alad, Sod1, Tubb5, Tspan3, Fth1, Nme3, LOC100910973, Selenop, Tceal8, Fkbp1a, Rbp1, Abcc1, Hacd2, Timm23, Mrpl17, Psma2, Sox4, Cdh1, Pkp2,
Apoa5, Urah, Tardbp, Nrep, Cav1, Cxcl16, Plbd2, Sult1a1, Itih3, Sorbs2, Palm2akap2, Polr2f, Apoa1, Cxcl11, Nme2, Ybx3, Havcr1, Spp2, Macroh2a1, Acadl, Ldhal1, Wsb2, Egln3, Crot, Apoc1,
Slc4a4, Atp5mc2, Selenow, Enpep, Psmc2, Rrp7a, Cd276, Nfe2l2, Psme1, Ltap1, Cyp2c6, Sptbn1, Lurap1l, Ybx1, S100a16, Tmem256, Tnfrsf9, Gpat4, Prr13, Tmem183a, Serpina3n, Ccn2, Ttyh3, Psmb9, Pkdcc,
Atp5pb, Tcp1, Txndc12, Sert1, Reln, Slc22a1, Ptgr1, Avpr1a, Tes, Adora3, Cycs, Nr0b2, Dnpep, Tceal9, Csrp1, Mrpl16, Rps5, Tm4sf4, Phlda3, Tacr1, Ppp1cc, Pabir1, Kmt5a, Snw1, Adss2,
Cdc50a, Srd5a1, Arhgap8, Dio3, Ccl2, Puf60, Serpinb9, Wbp1l, Orm1, Ndufa5, Wdfy1, Cxxc5, Usp14, Rpl32, LOC120101643, Ints13, Ube2l6, G3bp2, Psmc1, Apoe, Wdr1, Agt, UGT1A6, Prdx1, Glod4,
Hnrnpm, Slc16a3, Cd63, Rnf128, Cidea, Sephs1, Gabarap, Tagln, Dstn, Col4a1, Mif, Mtpn, Rps10, Churc1, Zbtb7a, Adm, Hspbp1, Psma4, Yme1l1, Rpl21, Hnrnpa1, Hnrnpk, Lypla2, Psmd6, Babam2,
Gstm1, Msrb1, Rnls, Slc31a2, Flna, Rps19, Col18a1, Uqcrh, Hipk1, Psme2, Serpina3c, Psma6, Sdcbp, Nsdhl, Rhoa, Ythdf3, Nedd4, Snrpel1, Vmp1, Cideb, Anxa5, Pon1, Agrn, Ugp2, Rack1,
Cr1l, Tbca, Rpl10a, Park7, Ostf1, Khk, Tpm4, Pdlim5, Mtarc2, Tmem50a, Calm2, Mgat1, Atp6v1a, Nf1, Vdac3, Cxcl9, Acta1, Cops9, Cfl1, Bri3
